# CRCGN015_MCF10A.WT.HP_24H:L24

Organism: Homo sapiens
Source: Harmonizome dataset Carcinogenome Chemical Perturbation Carcinogenicity Signatures
Set type: small molecule perturbation
Association: gene-small molecule perturbation associations by differential expression of gene following small molecule perturbation
Measurement: gene expression by L1000 assay

carbon-tetrachloride 10.92 um perturbation at 24 h in MCF10A.WT.HP (Carcinogenome)

Increased expression (19):
- C2CD2 (C2 calcium dependent domain containing 2)
- CXCL2 (C-X-C motif chemokine ligand 2)
- KIF5C (kinesin family member 5C)
- COQ8A (coenzyme Q8A)
- ST3GAL5 (ST3 beta-galactoside alpha-2,3-sialyltransferase 5)
- E2F2 (E2F transcription factor 2)
- CENPE (centromere protein E)
- CCP110 (centriolar coiled-coil protein 110)
- SPAG4 (sperm associated antigen 4)
- ANKRD10 (ankyrin repeat domain 10)
- EPHB2 (EPH receptor B2)
- ABCC5 (ATP binding cassette subfamily C member 5)
- NR1H2 (nuclear receptor subfamily 1 group H member 2)
- CKMT2 (creatine kinase, mitochondrial 2)
- PDLIM1 (PDZ and LIM domain 1)
- GNA15 (G protein subunit alpha 15)
- DCUN1D4 (defective in cullin neddylation 1 domain containing 4)
- RPS6KA1 (ribosomal protein S6 kinase A1)
- AGR2 (anterior gradient 2, protein disulphide isomerase family member)

Decreased expression (5):
- AKR7A2 (aldo-keto reductase family 7 member A2)
- VPS28 (VPS28 subunit of ESCRT-I)
- AKR7A3 (aldo-keto reductase family 7 member A3)
- MSN (moesin)
- ETS1 (ETS proto-oncogene 1, transcription factor)
